Silenced gene: REEP6
Species: Homo sapiens
Database: CM4AI KOLF21J CRISPRi Gene Perturbation Atlas, Harmonizome

Up-regulated genes (222):
ABCB11 ACE2 AICDA ALDH9A1 ALLC ANKRD40CL ANXA10 APOA2 APOBEC3A APOH ARMC7 ASH2L BARHL1 BRCC3 BSPH1 BTC C18orf63 CBLN3 CCDC27 CCDC85B CCNA1 CCR9 CD99 CDC14C CER1
CERKL CHUK CLEC17A CLEC4D COQ9 CRYBB2 CSN2 CTSE CTSF CTSH DDX53 DLGAP5 DMBX1 DNAAF6 DND1 DPP7 DRD2 DUOXA1 EDDM3A ELAVL3 EPM2A EVPLL F2RL2 FABP9 FAM209B
FAM228B FAM240C FAM3D FAM90A26 FBXL8 FCMR FGF10 FMC1 FRMD7 FYB1 GCKR GCM1 GJA9 GJB3 GJB4 GJB6 GK3 GOLGA6L4 GOT1L1 GPN1 GPR85 GRHPR GSC2 GSTM5 GZMM
H1-6 HLA-DQA1 HNRNPF HTATIP2 IGF2 IGFBP2 IGFL3 IL12RB1 IL21R IL5 ISM2 IZUMO4 JAML KAZALD1 KCNAB2 KCNE1 KCNJ5 KCTD19 KLK11 KLK2 KMT5B LARP4 LCN12 LRRC71 LTBP3
LZTR1 MAGIX MARCKSL1 MBOAT2 MORN5 MRPL41 MYADML2 MYOCOS MYOZ2 MYPN NBEAL1 NEIL2 NEUROD4 NHLRC1 NLRP6 NME2 NTN3 NXF2 OCIAD2 OR2AG1 OR2AJ1 OR9H1 OTUD6A P2RY2 PAG1
PCDHB11 PCDHGA12 PCDHGA2 PCDHGB4 PDE1B PDE6H PDE7B PDK4 PDSS2 PDYN PER1 PIK3C2G PLA1A PLEKHS1 POLR2J2 POSTN PPP1R13B PPP3CA PRH2 PRSS36 PRTG PTGIR PTX3 R3HDML RABEP2
RETREG2 RNF224 ROS1 RPL12 RPS2 RPS27A RPS7 RSPH4A RTL9 RUFY4 S100A10 S100A6 SBSN SDR42E1 SDSL SERPINA11 SLC32A1 SLC39A5 SLC40A1 SLC6A2 SLC6A7 SLC7A5 SLCO4A1 SLFN14 SMIM13
SOSTDC1 SPATA31C2 SPRR2G STIP1 STK11 STX3 SYT16 SYTL4 TBPL2 TBXA2R TCAP TCERG1L TCF21 TDRD1 TEX29 TFAP4 TH THBS3 THSD8 TIGIT TIMM13 TMBIM6 TMEM14C TMEM151A TMEM235
TMEM45B TMEM59 TMPRSS12 TNC TOPAZ1 TPPP3 TRIM44 TSPAN3 UNC13C VEZF1 VPS37B VSX2 WNT11 WSB1 ZBTB11 ZBTB26 ZC3H11D ZNF420 ZNF571 ZNF648 ZNF705A ZPLD1
